Gene set: CPC001 HA1E 24H-olvanil-10.0
Species: Homo sapiens
Database: Enrichr library LINCS L1000 Chem Pert
Set type: genes differentially expressed after treatment with a drug or compound
Resource: https://clue.io/

Up-regulated or higher (107):
ZSCAN12, LOXL1, PLS1, RBKS, ZNHIT2, CNTNAP2, DLG3, HSPH1, PTMA, ZNF10, B3GALT1, AOX1, CASKIN2, MELK, CHAC1, ELOVL6, OSBPL7, TPI1, ST8SIA2, EPHX2, INO80B, C2orf68, ITGA2B, CHD3, CDHR1,
BBLN, CXCR1, PRR5, BAZ2A, ABCB6, PRPF18, EIF3G, ANGPT2, ATN1, ABAT, EDA, GYG2, ZNF783, FSD1, ARF6, ST6GALNAC2, ZZEF1, SNHG20, FAP, CAST, IGLV2-23, ITGB1BP1, SNAP25, IGHMBP2, FOSL1,
PCBD1, GAPDH, ZNF787, YME1L1, PMAIP1, ZRSR2, EIF3A, MAPRE3, DICER1, IER3, CD209, CDH3, SCCPDH, DTL, ZSCAN16, GYS1, CCND2, IGHM, EP300, NCK1, ZNHIT6, IGF1R, ARID4B, CDC40, FZR1,
NR0B2, CAPRIN1, ERGIC3, ALDOB, TMEM258, CCDC144A, ZNF79, ABI2, ABCA1, UBR7, SMC1A, HHLA1, NR0B1, TAPBPL, ANK1, F13B, ADCYAP1, FBXO24, NR4A2, ZNHIT3, CTF1, ASPN, PTK2B, CLN3, APEH,
CGGBP1, AKAP13, LPGAT1, DYNLT3, BRD3OS, CYP2E1, DYNC1LI1

Down-regulated or lower (107):
- AP1M2 (adaptor related protein complex 1 subunit mu 2)
- B9D2 (B9 domain containing 2)
- FNDC4 (fibronectin type III domain containing 4)
- CCDC40 (coiled-coil domain 40 molecular ruler complex subunit)
- NAXD (NAD(P)HX dehydratase)
- CLEC16A (C-type lectin domain containing 16A)
- TMED10 (transmembrane p24 trafficking protein 10)
- DSG2 (desmoglein 2)
- DAPK2 (death associated protein kinase 2)
- ANGEL2 (angel homolog 2)
- ASS1 (argininosuccinate synthase 1)
- DSCR4 (Down syndrome critical region 4)
- SSTR3 (somatostatin receptor 3)
- BRD4 (bromodomain containing 4)
- SLC3A2 (solute carrier family 3 member 2)
- APC2 (APC regulator of Wnt signaling pathway 2)
- PPIL2 (peptidylprolyl isomerase like 2)
- UBE2J1 (ubiquitin conjugating enzyme E2 J1)
- CALM1 (calmodulin 1)
- BTD (biotinidase)
- HBS1L (HBS1 like translational GTPase)
- BEX4 (brain expressed X-linked 4)
- GOLPH3L (golgi phosphoprotein 3 like)
- REX1BD (required for excision 1-B domain containing)
- E2F4 (E2F transcription factor 4)
- ATF7IP (activating transcription factor 7 interacting protein)
- ATP2C1 (ATPase secretory pathway Ca2+ transporting 1)
- TMEM230 (transmembrane protein 230)
- FAM163A (family with sequence similarity 163 member A)
- NPR2 (natriuretic peptide receptor 2)
- IL21R (interleukin 21 receptor)
- CNOT8 (CCR4-NOT transcription complex subunit 8)
- HMOX1 (heme oxygenase 1)
- TJP1 (tight junction protein 1)
- SLC22A1 (solute carrier family 22 member 1)
- DYNLL1 (dynein light chain LC8-type 1)
- ACSBG1 (acyl-CoA synthetase bubblegum family member 1)
- CCL18 (C-C motif chemokine ligand 18)
- CCDC33 (coiled-coil domain containing 33)
- CELSR3 (cadherin EGF LAG seven-pass G-type receptor 3)
- EYA2 (EYA transcriptional coactivator and phosphatase 2)
- ELAVL4 (ELAV like RNA binding protein 4)
- HLF (HLF transcription factor, PAR bZIP family member)
- OGFRL1 (opioid growth factor receptor like 1)
- ITIH4 (inter-alpha-trypsin inhibitor heavy chain 4)
- DLGAP1 (DLG associated protein 1)
- DCAF11 (DDB1 and CUL4 associated factor 11)
- ID4 (inhibitor of DNA binding 4)
- APRT (adenine phosphoribosyltransferase)
- NAV2 (neuron navigator 2)
- GULP1 (GULP PTB domain containing engulfment adaptor 1)
- CFB (complement factor B)
- PPID (peptidylprolyl isomerase D)
- CA12 (carbonic anhydrase 12)
- ESRRA (estrogen related receptor alpha)
- RGS5 (regulator of G protein signaling 5)
- ARID5B (AT-rich interaction domain 5B)
- NOTCH1 (notch receptor 1)
- SLC38A6 (solute carrier family 38 member 6)
- STAMBP (STAM binding protein)
- PUM2 (pumilio RNA binding family member 2)
- GRM5 (glutamate metabotropic receptor 5)
- CDC14A (cell division cycle 14A)
- NUP188 (nucleoporin 188)
- SERPINB3 (serpin family B member 3)
- DNAJC6 (DnaJ heat shock protein family (Hsp40) member C6)
- COPE (coat protein complex I subunit epsilon)
- KIAA0509
- IFI44L (interferon induced protein 44 like)
- PPP2R3C (protein phosphatase 2 regulatory subunit B''gamma)
- ATXN2L (ataxin 2 like)
- DCP1A (decapping mRNA 1A)
- LINC00652 (long independently transcribed non-coding RNA 652)
- ADCY2 (adenylate cyclase 2)
- ARHGAP35 (Rho GTPase activating protein 35)
- NOS2 (nitric oxide synthase 2)
- DAPK3 (death associated protein kinase 3)
- PTPN13 (protein tyrosine phosphatase non-receptor type 13)
- SLC30A10 (solute carrier family 30 member 10)
- ANO10 (anoctamin 10)
- RADX (RPA1 related single stranded DNA binding protein, X-linked)
- SIKE1 (suppressor of IKBKE 1)
- ABCE1 (ATP binding cassette subfamily E member 1)
- C14orf93 (chromosome 14 open reading frame 93)
- RNASEH2A (ribonuclease H2 subunit A)
- PLXDC1 (plexin domain containing 1)
- SPAG7 (sperm associated antigen 7)
- ACOX1 (acyl-CoA oxidase 1)
- PLXNA1 (plexin A1)
- ASIC2 (acid sensing ion channel subunit 2)
- COLGALT2 (collagen beta(1-O)galactosyltransferase 2)
- CYP51A1 (cytochrome P450 family 51 subfamily A member 1)
- CCL22 (C-C motif chemokine ligand 22)
- CADM4 (cell adhesion molecule 4)
- DNAH3 (dynein axonemal heavy chain 3)
- B4GALT7 (beta-1,4-galactosyltransferase 7)
- AP1S1 (adaptor related protein complex 1 subunit sigma 1)
- ASPH (aspartate beta-hydroxylase)
- XBP1 (X-box binding protein 1)
- IDH2 (isocitrate dehydrogenase (NADP(+)) 2)
- IQCH (IQ motif containing H)
- CYLC1 (cylicin 1)
- CENPS (centromere protein S)
- GJB3 (gap junction protein beta 3)
- CBFA2T2 (CBFA2/RUNX1 partner transcriptional co-repressor 2)
- CNOT3 (CCR4-NOT transcription complex subunit 3)
- DNASE2 (deoxyribonuclease 2, lysosomal)
